AB-82-ES53_1uM
Homo sapiens, Harmonizome dataset NIBR DRUG-seq U2OS MoA Box Gene Expression Profiles

Dose=1uM, Quercetin targeting SULT1A1 (Novartis, 5280343)

Link: https://pubchem.ncbi.nlm.nih.gov/compound/5280343
Set type: drug perturbation
Association: gene-drug perturbation associations by differential expression of gene following drug perturbation
Measurement: gene expression by RNA-seq

Increased expression (7):
- RACK1 (receptor for activated C kinase 1)
- RPS2 (ribosomal protein S2)
- ITM2C (integral membrane protein 2C)
- SH3BGRL3 (SH3 domain binding glutamate rich protein like 3)
- PPP1R14B (protein phosphatase 1 regulatory inhibitor subunit 14B)
- JDP2 (Jun dimerization protein 2)
- FLII (FLII actin remodeling protein)

Decreased expression (22):
RPS3 ANAPC11 DHRS2 UBB CLTA CCDC167 RPS29 RPS28 ANAPC5 RPS27 C12orf57 RPS21 RPS4X ATOX1 DTYMK RRM2 PGAM4 LSM7 COX8A COX7B GSDMD ZCCHC17
